# MRPS15

Organism: Homo sapiens
Source: CM4AI KOLF21J CRISPRi Gene Perturbation Atlas, Harmonizome

Up-regulated genes (228):
INKA1, DNAAF19, SNRPA, TM4SF20, SLC34A2, ITGAL, NOTUM, CS, GDI2, NLRC3, CAPNS2, NGEF, VSIG10L2, ERICH6B, FAM89A, RAB40AL, KCNE1, PCDHB9, CCDC178, ATG4D, SLC36A2, ANGPTL7, ZACN, MRPS35, XRCC6,
INHA, CXCR6, CDCA7L, TCEA3, SLC16A13, WAS, SPX, CFAP119, RPS6, PRSS53, NGF, BCL2A1, HIGD1B, GREM2, IGFBP3, HCRTR2, SLC11A1, ICAM2, SLC16A8, DMBT1, FSD2, POMC, SLC2A5, THAP12, SPATA46,
DRC1, ZNF804B, HSPB6, RUNX3, SGMS2, LHX1, CCDC87, ZPLD1, MINDY4, PDYN, POU3F2, SNX33, MAGI1, GCNT2, SBK1, FTL, DLL4, ASIC3, RAB42, ABCG5, BMP5, OR6B1, SPAG8, SACK1G, TP53INP2,
HAS1, PATJ, TMEM238L, HCLS1, RPL15, GFUS, TMEM86A, MGAM, RPS3A, TMEM184A, LMOD3, CXCR2, BTK, ZNF256, SLC25A3, ZSCAN20, LRRIQ3, KMO, TREML1, PCDH12, PLD1, KLK1, OAZ3, MMP2, SGCG,
NDST4, A2M, PCARE, UBE2L5, NAT16, LRRC3C, CFAP44, PLAAT2, GNG5B, CPLX1, SMIM17, OR2A7, CDC42EP5, RRAD, RALGAPA2, SOX10, TMEM59, FGD6, CAMK1D, PCDHA1, LTBP2, OXCT2, NFXL1, CLEC20A, MNX1,
LHX9, SRSF9, GNPDA1, PITPNM3, HSPB2, ACVRL1, TMOD4, SLC25A2, GABRR1, KRTCAP2, BICD1, USP26, SERTM2, P2RX1, KLF1, CA5B, SLC39A14, CABP7, ARHGDIG, DNAJC28, PRSS27, RFTN2, FGF7, OR2A14, OR51S1,
CLTA, GATA6, ATOH7, NYAP2, KLHL6, SPINT4, SCNN1G, CD48, VPS37D, CD164, RRP9, IRF7, ANKRD2, IRF2BPL, TMEM132E, ZDHHC14, C5orf58, APOH, ARHGEF15, IZUMO3, CREBL2, PCDH11X, HDAC5, ERFE, GPD1,
SLC9A2, PTPRB, CYP2F1, TUBA4B, GFRA3, LENG8, LTF, NPHS2, RPL12, THPO, NOTO, TMEM132D, MLN, MIMS1, NEU4, FAM162A, COX7A1, ATP6V0A2, EXD1, MT1A, AKR7A3, NAP1L5, CHRND, HMGCL, TBX20,
PCYT1B, SMPD3, SV2B, RAG2, RSPH4A, PCDHGA2, TP53BP2, DLK2, CCDC88B, GCSAM, SFTPD, SPAM1, COLEC10, PCDHA6, PCDHGA7, KIF25, NXPE1, SLC47A2, ZNF705G, RPL24, LSMEM1, MYCT1, PGAP1, RIMBP2, FOXS1,
COL19A1, NPAS4, ACR
